Gene list: ranitidine-2251
Species: Homo sapiens
Database: Harmonizome dataset CMAP Signatures of Differentially Expressed Genes for Small Molecules
Set type: small molecule perturbation
Association: gene-small molecule associations by differential expression of gene following small molecule perturbation
Measurement: gene expression by microarray

Increased expression (99):
MARK4, HOXB2, ITGAL, DNAI2, PI4K2A, ERN2, HMG20B, PPP2R1B, ITIH4, EPAS1, TP53I11, HLA-DRB4, PLEKHM1, RAB2A, STAT2, DNASE1L2, ATN1, TJAP1, SNCG, BLTP1, DNAJC4, CLDN18, SLC28A3, COPG2IT1, ZNF175,
ZNF771, ZFYVE9, IFT54, TNPO2, KNG1, RAC2, TM4SF4, RAB40AL, LYVE1, ACKR5, JMJD6, PRAMEF10, CD53, SLC2A5, PRB1, VIPR1, WSCD1, BMP10, EN1, CDH2, CACNA1D, ADAMTS5, RAB3B, PRKACG, LRP12,
GLS, CFAP69, TRAF3IP3, TASL, MPZ, CDC42BPA, VNN2, ITGA9, KSR1, IFIH1, KCNQ2, KRT15, PLAC4, BMP8A, PGR, CTSZ, RAD52, BHMT2, CRYBG2, RNF126P1, CLCN6, IL1RN, KCNJ1, SOS2, MON2,
KIF25, PTGDS, CSF1R, ELL, KLF6, SEMA3G, OPRK1, NTF3, CELA2A, LRRN3, DNAJB5, DOC2B, ALOX15B, KRT23, KLF12, SLC17A7, PLK3, TAOK2, RBFOX1, GYG2, CCR5, LMO1, RALGPS1, FBXW10B

Decreased expression (99):
- ACSL4 (acyl-CoA synthetase long chain family member 4)
- ADM (adrenomedullin)
- AHNAK2 (AHNAK nucleoprotein 2)
- ALPK1 (alpha kinase 1)
- ALS2CL (ALS2 C-terminal like)
- B3GNT3 (UDP-GlcNAc:betaGal beta-1,3-N-acetylglucosaminyltransferase 3)
- BAHCC1 (BAH domain and coiled-coil containing 1)
- BGLAP (bone gamma-carboxyglutamate protein)
- BTBD8 (BTB domain containing 8)
- C1orf105 (chromosome 1 open reading frame 105)
- CACNA2D2 (calcium voltage-gated channel auxiliary subunit alpha2delta 2)
- CALML5 (calmodulin like 5)
- CAMK4 (calcium/calmodulin dependent protein kinase IV)
- CCNT1 (cyclin T1)
- CD80 (CD80 molecule)
- CD82 (CD82 molecule)
- CDK18 (cyclin dependent kinase 18)
- CDKL3 (cyclin dependent kinase like 3)
- CHRM3 (cholinergic receptor muscarinic 3)
- CILP (cartilage intermediate layer protein)
- CLCN5 (Cl-/H+ antiporter 5)
- CLDN15 (claudin 15)
- CNTN1 (contactin 1)
- COPZ2 (coat protein complex I subunit zeta 2)
- CRELD1 (CRELD disulfide isomerase 1)
- DGAT1 (diacylglycerol O-acyltransferase 1)
- DNAH17 (dynein axonemal heavy chain 17)
- DNAJA4 (DnaJ heat shock protein family (Hsp40) member A4)
- DUSP2 (dual specificity phosphatase 2)
- ERCC6 (ERCC excision repair 6, chromatin remodeling factor)
- EXOC6B (exocyst complex component 6B)
- FAM76A (family with sequence similarity 76 member A)
- FBXL7 (F-box and leucine rich repeat protein 7)
- FBXO2 (F-box protein 2)
- FLJ11710
- GABRR2 (gamma-aminobutyric acid type A receptor subunit rho2)
- GCNT1 (glucosaminyl (N-acetyl) transferase 1)
- GLB1L2 (galactosidase beta 1 like 2)
- GNG13 (G protein subunit gamma 13)
- GNG7 (G protein subunit gamma 7)
- GRB7 (growth factor receptor bound protein 7)
- H2BC4 (H2B clustered histone 4)
- IL12RB1 (interleukin 12 receptor subunit beta 1)
- ITGA10 (integrin subunit alpha 10)
- ITGA5 (integrin subunit alpha 5)
- KAT2A (lysine acetyltransferase 2A)
- KDM8 (lysine demethylase 8 (putative))
- KIAA0894
- KLF2 (KLF transcription factor 2)
- KRT13 (keratin 13)
- LARP6 (La ribonucleoprotein 6, translational regulator)
- LINC00339 (long independently transcribed non-coding RNA 339)
- LMO2 (LIM domain only 2)
- MALL (mal, T cell differentiation protein like)
- MAPK12 (mitogen-activated protein kinase 12)
- MBTD1 (mbt domain containing 1)
- MFSD11 (major facilitator superfamily domain containing 11)
- MICAL3 (microtubule associated monooxygenase, calponin and LIM domain containing 3)
- MTCP1 (mature T cell proliferation 1)
- NIPAL2 (NIPA like domain containing 2)
- NME5 (NME/NM23 family member 5)
- NOD1 (nucleotide binding oligomerization domain containing 1)
- NOL12 (nucleolar protein 12)
- NUP42 (nucleoporin 42)
- ODAD2 (outer dynein arm docking complex subunit 2)
- OLFML2A (olfactomedin like 2A)
- OSGIN1 (oxidative stress induced growth inhibitor 1)
- PCOTH (prostate and testis expressed opposite C1QTNF9B and MIPEP)
- PCSK7 (proprotein convertase subtilisin/kexin type 7)
- PLA2G3 (phospholipase A2 group III)
- PLEKHA6 (pleckstrin homology domain containing A6)
- PPP1R14D (protein phosphatase 1 regulatory inhibitor subunit 14D)
- PRAMEF11 (PRAME family member 11)
- PRDM16 (PR/SET domain 16)
- PRR4 (proline rich 4)
- PYHIN1 (pyrin and HIN domain family member 1)
- RAB30 (RAB30, member RAS oncogene family)
- RAB3A (RAB3A, member RAS oncogene family)
- RNF43 (ring finger protein 43)
- RPH3AL (rabphilin 3A like (without C2 domains))
- RPS6KA1 (ribosomal protein S6 kinase A1)
- RRAGB (Ras related GTP binding B)
- S100A9 (S100 calcium binding protein A9)
- SEMA4A (semaphorin 4A)
- SLC44A1 (solute carrier family 44 member 1)
- SLC67A1-AS (SLC67A1 antisense RNA)
- SMIM14 (small integral membrane protein 14)
- TAOK1 (TAO kinase 1)
- TBKBP1 (TBK1 binding protein 1)
- TFAP4 (transcription factor AP-4)
- TFF2 (trefoil factor 2)
- TMEM45A (transmembrane protein 45A)
- TRIM36 (tripartite motif containing 36)
- WDR62 (WD repeat domain 62)
- ZIC3 (Zic family zinc finger 3)
- ZNF408 (zinc finger protein 408)
- ZNF652 (zinc finger protein 652)
- ZNF816 (zinc finger protein 816)
- ZNF862 (zinc finger protein 862)
